Key Involved Polycystic Ovary GSE138518 1
Homo sapiens, Enrichr library RNAseq Automatic GEO Signatures Human

Study: GSE138518
Set type: genes differentially expressed between conditions of a GEO RNA-seq study

Up-regulated or higher (250):
A2M, ABCA6, AC002310.11, AC023283.1, ACTL6A, ADGRG3, AGA, AL513122.2, ALS2, AMD1, ANXA1, ANXA7, AP000769.1, APEX1, APOBR, AQP9, ARHGAP9, ARHGDIB, ASCC3, ATP10D, ATP5MC3, BBS12, BCL2A1, BLTP3A, BTG2,
BZW2, CALCRL, CALM2, CAP2, CAPRIN1, CAPZA1, CARD16, CASP4, CASS4, CAV1, CBX3, CCT2, CD247, CD48, CD53, CEP68, CHODL, CHORDC1, CIMAP1C, CKS2, CNIH1, CNTN3, COL21A1, COPS2, CORO1A,
CR1, CRYZ, CSF2RB, CSF3R, CST7, CTB-16J4.1, CTD-3088G3.8, CXCL2, CXCR1, CXCR2, CYTH4, CYTIP, DAB2, DCAF13, DDX1, DERA, DNAJA1, DNM1P51, DPY30, DPYD, DUSP14, DUSP2, EBPL, EDNRB, EEF1A1P5,
EIF2A, EMP1, ENPP2, EPHA2, EPS8, ESD, ETS2, EVI2B, FABP5, FAM157A, FARS2, FCGR3B, FGD3, FGD4, FGL2, FGR, FH, FILIP1L, FPR1, FPR2, GART, GCA, GLT1D1, GMNN, GRPEL1,
H2AC19, H3P6, HACL1, HBA1, HBB, HCK, HEATR1, HLA-DRA, HSH2D, HSPD1P11, ICAM1, IFI16, IFIT2, IKZF1, IL1B, ILF2, ITGAL, ITGAX, ITGB2, JMJD1C, KPNA2, KRT18, KRT80, LAPTM5, LCP1,
LCP2, LEF1, LILRB3, LIMA1, LRG1, LRRC25, LRRC40, LRRC8B, LRRC8C, LRRK2, LUM, LY75-CD302, MAOA, MAPRE2, MBNL1, MBNL3, MGAM, MMADHC, MME, MMP25, MRPL3, MRPS18C, MRPS22, MYO1F, MYOF,
NCF1, NCF2, NCOA4, NDUFAF1, NDUFB6, NIFK, NOC3L, NPIPA3, NPY2R, NR4A2, NT5DC1, NUDCD1, NUDT5, NUP205, OAT, PADI2, PDCD10, PFDN4, PHF6, PIK3AP1, PIK3R5, PIM1, PLEK, PMAIP1, PON2,
PPIP5K2, PPP2CB, PPP3CA, PRDX3, PREX1, PRSS23, PSMA3, PSMA5, PSMC1P1, PSMC6, PSMD14, PTK2B, PTPRC, RAC2, RALGPS2, RAPGEF4, RASSF5, RGS4, RLIG1, ROR1, RP11-146E13.5, RP11-162P23.2, RP11-500M8.7, RP11-512M8.5, RP11-574F21.3,
RP11-641D5.1, RP3-461F17.3, RPF1, RPL9, RUBCNL, RUVBL1, S100A8, S100A9, SCN3A, SDHD, SELENOF, SELL, SH2D3C, SH3BP4, SKP1, SLC38A8, SMN1, SNAP23, SOCS3, SORL1, SPI1, SRSF7, STAT1, STEAP1, STK17A,
STRADB, TBC1D10C, TBC1D23, TGFBR2, TIPARP, TLR2, TLR4, TMEM126A, TNFRSF10C, TOM1L1, TREM1, TRMT10C, TSFM, TTC27, TUBB1, TXNIP, TXNRD1, UGP2, UTP20, VNN2, VRK2, VWA5A, WASH5P, WDFY4, ZFP36

Down-regulated or lower (250):
A4GALT, AACS, ACHE, ACTA1, ADARB1, ADGRL1, ADM5, ADPRHL1, ADRA2C, AGAP3, AGER, AKAP17A, AL513523.1, AL513523.2, ALPK2, ANGPTL4, APC2, ARFGAP1, ARFGEF3, ARHGEF4, ARHGEF40, ARMC5, ARRDC2, ATOH8, ATP2A3,
AVPI1, B4GALNT3, BAIAP3, BORCS6, BRD3, BRICD5, BRSK2, C1orf115, C1orf159, C1QL2, C20orf204, CA11, CA4, CA5BP1, CACNA1C, CACNA1H, CAMK1D, CAMK2B, CCDC69, CCDC8, CCNL2, CDIP1, CDRT4, CEL, CERCAM,
CES3, CES5AP1, CFAP410, CFP, CLDN3, COL13A1, COL6A2, COL6A4P2, COL9A2, CPNE7, CTD-3074O7.11, CYGB, CYP2C8, CYP2D7, DHRS13, DNAJB2, DNER, DPP7, DUOXA1, DUOXA2, EBF4, EBP, EEF1A2, EFEMP2, ELN,
EMID1, ENO2, FAM156B, FAM193B, FAM53B, FBXO32, FGF11, FGF17, FICD, FNDC10, FOXF2, GALNT9, GJC2, GLI4, GNG4, GNG7, GPR34, GPSM1, GRIN2D, GRK5, GSDMD, GTF2IRD2, H2AC18, HABP4, HES4,
HES6, HEXD, HSF4, IGKC, JSRP1, KCNK3, KCNT1, KIAA0319L, KIFC2, KLHL17, LIMS2, LIPE, LMBR1L, LRAT, LRRC10B, LRRC24, LRRC38, LTBP3, LUC7L, MADD, MAGED4B, MAMDC4, MIB2, MIGA2, MMP17,
MS4A15, MST1, MT3, MUC20, MVD, MVK, NECAB2, NFATC4, NPDC1, NPY1R, NPY5R, NT5DC2, NTN5, NTRK2, OBSCN, OBSL1, OSGIN1, P2RY11, P3H3, P4HA2, PCYT2, PDXK, PFKFB4, PHC2, PHF10,
PITPNC1, PLXND1, PNCK, PNMT, POFUT4, PPFIA3, PPP1R12C, PPP1R16A, PPP1R27, PRDM15, PRKAR1B, PRKCZ, PRND, PRR15, PSPN, PTCHD1, PTGDS, PXDN, PYY2, QRICH2, RAB3A, RABL6, RAP1GAP, RASSF7, RBM6,
RGS11, RGS12, RILPL1, RNF126, RNF187, RNF208, RP11-159D12.5, RP11-295K3.1, RP11-2C24.9, RP11-392E22.9, RP11-632K20.2, RPH3AL, RPS6KA2, RTN4RL1, RUNX1, SAMD1, SAMD11, SCNN1D, SCX, SEMA3B, SH3BP5, SIRAL2, SLC22A31, SLC25A1, SLC25A18,
SLC25A23, SLC26A6, SLC27A3, SLC2A6, SLC46A1, SLC6A8, SLIT3, SMG9, SORBS3, SORD2P, SOX8, SPOUT1, STAC2, SULT1A3, SYDE1, SYNDIG1, TAFA5, TCEAL5, TDRD12, TEKT4P2, TESK1, TF, TG, TLCD3A, TMEM185A,
TMEM259, TMEM94, TMEM97, TNIP1, TPSG1, TRABD2A, TRIB3, TRPC4, TRPS1, TSPOAP1, TSPYL2, UCN, UCN2, VASH1, VEGFB, VPS37D, VWA1, WNT3A, XYLT2, ZACN, ZFPM1, ZNF395, ZNF629, ZNF768, ZNF777
